# ZFP36L1

Organism: Homo sapiens
Source: CM4AI KOLF21J CRISPRi Gene Perturbation Atlas, Harmonizome

Up-regulated genes (248):
HHEX, CPEB4, COX7B2, ZP2, CYP2C19, LOC124901449, AWAT1, RAB3IL1, SCN10A, CACUL1, MAFA, EIF4H, SLC22A25, POU3F1, LRRC74B, FKBP1C, CLEC9A, PNOC, TBX15, ZNF441, SOX21, UBE2S, PNMA5, NPFF, C9orf152,
HLA-G, SINHCAF, C1orf202, DMRTC2, FAM81B, ANXA8, PAIP1, TGM7, CIMIP2C, COX16, MYCN, VXN, HEATR9, LBX2, TBC1D3L, ABCB9, GPT, MAJIN, ZSCAN5A, CKAP2, WDR64, ZNF705D, FAM194C, XPNPEP2, TDRD10,
VEZF1, MYL10, C17orf114, OXCT2, SPINK1, MYH8, NXNL1, OPRL1, ZNF207, PIH1D2, PRR29, ZMYND12, SMTNL1, LRTM2, FAM120AOS, CBX4, ITGAM, IRF8, SNF8, LTBP2, USP35, EVPL, DDTL, CALHM5, MYOZ2,
PPP1R2C, MED21, C4BPA, UBAP1, HPGDS, CCDC185, C4orf51, KLF2, IL40, F5, ELMO2, RNASE1, DRD2, ZNF273, KCNJ8, GLTPD2, TAS2R30, SCGN, ARSI, YIPF7, ALAS2, RGS4, DQX1, TTC21A, FBLN2,
CEBPA, ZFYVE1, WNT9B, C1orf94, CDKL4, MINDY4B, TBC1D3I, TNPO2, ODAD1, RTN4RL1, HTR4, SYTL5, ZNF469, NTSR2, LDB1, FAM76A, CD300E, TNFRSF11A, FREY1, NNMT, CYTH3, DENR, CNTFR, FGR, SLC31A1,
ERN2, IER5L, CEND1, ZNF608, RNF227, CLDN22, CDKN2A, TNFRSF17, CGREF1, LRRC10B, ISM2, SLC6A16, NOTUM, RUMY3, TM4SF1, FOXC2, SLAMF6, RAB40C, AVP, CDK4, CHAD, C19orf67, B3GNT9, BMP8A, PCDHGA9,
TNFRSF13B, PTGDR, SAA1, HEMGN, APOL3, USF2, VAX2, DRC5, DUXA, IL37, DMWD, EEIG2, GJC2, C7orf57, CDC42EP2, SNPH, TMEM102, ITK, FZD4, SRSF3, NAPG, AADACL4, RPA4, B3GNT8, SPP2,
INF2, TOR4A, NCR3LG1, CD160, SLC11A1, MS4A7, ARL5C, CLEC4A, TBXT, ERCC2, GDF6, OOSP4B, TNIP3, PRH2, CDC20B, TAF1, NPIPA9, LANCL3, RGS8, LACC1, FAM86B1, BSX, GPX4, KIF19, TAS2R41,
SLC5A11, H4C12, IFT81, PPP1R27, BPIFC, CCDC152, ST18, OR4D9, BNC1, GAGE10, ARL6IP1, BAG3, TAS1R1, SCUBE3, SPDYE6, IL7R, FBXL6, WDR89, DNAJB13, BOD1L2, ARMC12, CFDP1, RAX, SST, LEF1,
PCDH12, DND1, NR4A3, SERPINC1, MAPK8IP2, KLB, ANP32E, TUBB8, SLC28A1, PIWIL4, TMEM269, YTHDC1, TBX3, THTPA, MUC5B, PRDM1, C8orf48, OR2D2, IGSF22, DNAH12, NR1I3, ERVV-2, FGF6
